GSE60217 1 V 7 INOSINE HUMAN
Homo sapiens, Enrichr library RummaGEO DrugPerturbations 2025

Study: GSE60217
Set type: genes differentially expressed after treatment with a drug or compound
Resource: https://rummageo.com/

Up-regulated or higher (863):
AAMDC, ABCA3, ABL1, ABL2, ACACA, ACBD3, ACLY, ACO1, ACOT7, ACSL4, ACTG1, ACTR1A, ACVRL1, ADAM15, ADAM23, ADAM9, ADAMTS6, ADAMTSL1, ADGRA3, ADGRL2, ADGRL4, ADM, AGPAT5, AHCY, AHNAK2,
AJUBA, AK4, AKAP12, ALCAM, ALDH18A1, ALDH1A2, ALDH7A1, ALPK3, ALX1, AMOTL1, AMOTL2, ANGPT2, ANGPTL2, ANKRD1, ANKRD50, ANLN, ANO4, ANXA2, ANXA5, AP1S1, APBB2, APLN, APOLD1, APP, ARF4,
ARFGEF2, ARFGEF3, ARHGAP10, ARHGAP11A, ARHGAP22, ARHGAP23, ARHGAP24, ARHGAP29, ARHGEF15, ARHGEF28, ARMC9, ARMCX1, ARMCX2, ARPC1A, ARPP19, ARSJ, ASAP2, ASCC3, ASPH, ASPM, ATP6V1D, ATP8B1, AURKA, AURKB, AXL,
B3GLCT, B3GNT5, B4GALT2, BACE2, BAG4, BCAR3, BCHE, BCL10, BCL6B, BIRC5, BMAL2, BMPR1B, BMX, BNC1, BNIP3L, BOD1, BUB1, BZW2, C17orf58, C1QTNF5, C8orf48, CACNA2D1, CALCRL, CALU, CAMSAP2,
CANX, CAPN2, CAPRIN1, CAPZA2, CARD10, CARD6, CASP7, CAV1, CAV2, CAVIN1, CBX2, CCDC71L, CCNA2, CCNB1, CCNB2, CCND1, CCNF, CD276, CD59, CD93, CDC20, CDC25C, CDC27, CDC42BPA, CDC42BPB,
CDC42EP5, CDC6, CDCA7L, CDCA8, CDH11, CDH13, CDH5, CDK17, CDYL2, CENPA, CENPF, CEP170, CEP55, CEP89, CFL2, CHEK1, CHST1, CHST3, CHSY3, CKAP2, CKAP2L, CKAP5, CLCN3, CLDN11, CLDN12,
CLDN14, CLIC4, CLMP, CLTC, CNN3, CNOT12, CNRIP1, CNTNAP3C, COL4A1, COL4A2, COL4A5, COL4A6, COL5A2, COL8A1, COPA, COPB2, COPG1, CORIN, CPSF2, CRIM1, CRK, CRYBG3, CSNK1A1, CSNK1G1, CSRP1,
CTHRC1, CTNNA1, CTNNAL1, CTNNB1, CTNND1, CTSL, CTTNBP2NL, CXADR, CYFIP1, CYSTM1, DARS2, DBN1, DCAF12L1, DCAF6, DCBLD1, DCBLD2, DCTN2, DCUN1D3, DDB1, DDR2, DDX1, DESI2, DHX29, DHX34, DHX40,
DIAPH3, DIPK1B, DIPK2B, DKK1, DKK3, DLC1, DNAH11, DNMBP, DOCK1, DOCK4, DOCK6, DOCK7, DOK4, DOK5, DPY19L1, DPYSL2, DPYSL3, DSTN, DYNC1H1, DYNC1I2, DYNC2I2, DYRK3, ECE1, ECPAS, ECSCR,
ECT2, EDN1, EFEMP2, EFNB2, EGFL7, EGFLAM, EGLN1, EHD4, EI24, EIF4G1, EMC1, EML1, ENAH, ENTPD7, EPB41L2, EPB41L3, EPB41L5, EPHB2, EPN2, EPRS1, ERG, ERRFI1, ESM1, ESPL1, ETV5,
EXOC5, EXOC6B, EXT1, EXT2, F11R, F2R, FAF2, FAM107B, FAM114A1, FAM124B, FAM171B, FAR2, FARP2, FBLIM1, FBN2, FBXO28, FBXW11, FDPS, FERMT2, FEZ2, FGD5, FHL2, FJX1, FKBP10, FKBP14,
FKBP1A, FKBP9, FLNB, FLT1, FMNL2, FN1, FNBP1L, FNDC4, FOCAD, FOSL1, FOXC2, FOXL1, FOXM1, FRMD4A, FRMD6, FSCN1, FSTL1, FZD4, FZD8, G3BP2, GABPB1, GALNT1, GAPDH, GARS1, GAS2L3,
GBE1, GDF15, GFPT1, GGH, GIPC2, GJA1, GJD3, GLCE, GNA11, GNB4, GNG12, GNPDA1, GOLIM4, GOLM1, GOT2, GPR161, GPR176, GPR37, GPRC5A, GPRIN1, GPT2, GPX4, GRB10, GSDME, GTF3C4,
GTSE1, H1-1, H2AC11, H2AC12, H2AC20, H2AC4, H2BC14, H2BC4, H3C7, H4C15, HACD3, HBS1L, HDGFL3, HDLBP, HEATR5A, HECTD1, HECW2, HES2, HMGA2, HMGB3, HMMR, HNRNPLL, HOXA10, HOXA11, HOXD1,
HOXD8, HOXD9, HRNR, HSP90B1, HSPA12B, HSPA13, HSPA4L, HSPB8, HYAL2, ICA1, ICAM2, IDE, IFI27, IFT56, IFT70A, IGF2BP2, IGF2BP3, IGFBP2, IKBIP, INSYN2B, IPO11, IPO5, IPO7, IQCJ-SCHIP1, IQGAP3,
ITGA2, ITGA3, ITGA5, ITGAV, ITGB1, ITGB8, ITPRID2, ITSN1, JAM3, JPT1, JUN, KANK1, KANK2, KATNAL1, KCNAB1, KCNJ2, KCTD15, KCTD3, KDELR3, KDM1A, KIAA1191, KIAA1549, KIF11, KIF14, KIF15,
KIF1B, KIF1C, KIF20A, KIF23, KIF2C, KIF3B, KIF5B, KIT, KLHL23, KNL1, KPNA2, KRT18, KRT19, KRT7, LAMA4, LAMB1, LAMC1, LAMP2, LAPTM4B, LATS2, LDHA, LGALS1, LGMN, LHFPL6, LHX6,
LIMA1, LIPG, LMAN1, LMCD1, LMNB2, LNX1, LOC102724560, LOXL2, LRCH2, LRIG3, LRP12, LRPPRC, LRRC17, LRRC41, LRRC42, LRRC49, LRRC59, LTBP3, LUZP1, LXN, LYPD1, LYPD6, MAFF, MAGI3, MALL,
MAP1B, MAP4K4, MAPK12, MAPK6, MARCHF3, MARCKS, MBNL2, MCAM, MCC, MCFD2, MCM7, MDFI, MDK, MECOM, MEDAG, MELK, MEX3B, MEX3D, MFAP2, MGA, MIB1, MICAL2, MKI67, MLIP, MMP12,
MMP14, MMRN2, MNAT1, MOCS1, MORF4L2, MPZL1, MRPS27, MTHFD1L, MTMR2, MTMR6, MXRA7, MYBL2, MYCT1, MYG1, MYL6, MYL6B, MYO10, MYO1D, MYO1E, MYO5A, MYOF, NAA15, NAV3, NBAS, NCAPG,
NCAPH, NCS1, NDN, NDST1, NDUFS1, NECTIN2, NECTIN3, NEDD4L, NEDD9, NEK2, NF2, NHSL1, NIBAN2, NLGN4Y, NME7, NNMT, NOX4, NQO1, NR5A2, NRAS, NREP, NRP1, NRP2, NSD2, NT5DC2,
NUDCD1, NUP98, NXN, OAT, OSMR, P4HA1, P4HA2, P4HA3, PABPC4L, PABPC5, PAFAH1B2, PAICS, PALM2AKAP2, PALS1, PAPSS1, PAPSS2, PARVA, PAWR, PBK, PBRM1, PCDH12, PCDHAC2, PCDHGA11, PDCL, PDE10A,
PDE1C, PDE4B, PDE7B, PDGFA, PDGFB, PDIA4, PDIA5, PDIA6, PDLIM3, PDLIM4, PDLIM5, PECAM1, PEG10, PERP, PFKM, PFKP, PGF, PGM2L1, PGM3, PHACTR2, PHETA2, PHF14, PHGDH, PHKA1, PHLDA1,
PHLDB1, PHYHIP, PIGN, PIR, PKIA, PKM, PKP4, PLAT, PLEKHA8, PLEKHG1, PLEKHG5, PLK2, PLOD1, PLOD2, PLPP3, PLPP6, PLPPR1, PLS3, PLXNA2, PLXNB1, PMEPA1, PNMA2, PODXL, POGLUT2, POGLUT3,
POPDC1, PPFIBP1, PPIC, PPP1R3B, PPP2CB, PPP3CA, PPP4R1, PRC1, PRDX1, PRDX4, PRELID2, PRICKLE1, PRKAA2, PRKAR1A, PRKAR2A, PRKCSH, PRKDC, PROCR, PRR11, PRR29, PRXL2A, PSMB5, PSMD1, PTGFRN, PTGR1,
PTMS, PTPN11, PTPN14, PTPN21, PTPRF, PTPRG, PTPRK, PTTG1, PTTG1IP, PUS7, PVR, PXDC1, PXMP2, PYCR1, RAB11FIP5, RAB23, RAB33B, RAI1, RAI14, RALA, RAPGEF3, RAPGEF5, RASAL2, RASIP1, RASSF8,
RBFOX2, RBMS3, RCN1, RDX, REEP3, RELL1, REST, REXO2, RFLNA, RGMB, RGS5, RHBDF1, RHOB, RNF152, ROCK2, ROMO1, RPGRIP1L, RPS27L, RRM1, RRM2B, RSPO3, RSPRY1, RTL1, RTL6, S100A9,
SACK1D, SACS, SAMD5, SASH1, SCD, SCHIP1, SCN5A, SDC1, SEC13, SEC14L1, SEC23A, SEC31A, SEMA3A, SEMA3F, SEMA6B, SEPTIN10, SEPTIN11, SEPTIN2, SEPTIN8, SERPINA5, SERPINE1, SERPINH1, SERTAD4, SETD7, SFRP1,
SGCB, SH3BP4, SH3PXD2B, SHC1, SHCBP1, SHE, SHISA4, SHROOM4, SIPA1L2, SKA1, SLC12A2, SLC16A1, SLC29A1, SLC2A1, SLC30A9, SLC35E4, SLC35F2, SLC35G2, SLC7A1, SLC7A11, SLC9D1, SLK, SLTM, SMAD1, SMARCA1,
SMARCC1, SMTN, SMURF2, SNCAIP, SNRK, SNX12, SNX6, SNX7, SNX9, SOCS6, SOX17, SOX7, SPATS2, SPATS2L, SPC24, SPECC1L, SPIRE1, SPNS1, SPNS2, SPRY2, SPRY4, SPSB1, SPTBN2, SQLE, SRI,
SRPK1, SRPX, SRPX2, SRRM3, SSR3, ST6GALNAC3, STARD13, STC2, STMN1, STT3A, SUSD5, SWAP70, SYNJ2, TACC1, TACR1, TANC1, TAX1BP3, TBC1D16, TBC1D9, TBX18, TCF15, TCIM, TEAD2, TEAD4, TEK,
TENM3, TFDP1, TFF3, TFG, THBS1, THSD1, THSD4, THSD7A, TIE1, TIPE3, TJP1, TJP2, TK1, TLCD3A, TM4SF18, TMEM132A, TMEM237, TMEM44, TMEM47, TMEM54, TMEM98, TNFAIP1, TNFRSF10B, TNFRSF10D, TNFRSF12A,
TNFSF15, TNPO1, TOGARAM1, TOP2A, TOR1AIP2, TP53I3, TPI1, TPST1, TPX2, TRAF7, TRAM2, TRIM37, TRIO, TRIP6, TRNP1, TSKU, TSPAN5, TSPAN6, TSPAN8, TSPYL5, TTLL10, TUBB, TUBB3, TWF1, TWSG1,
TXNDC5, TXNRD1, TYMS, UACA, UAP1, UBE2C, UBFD1, UBTD2, UCK2, UGDH, UGGT1, UHRF1, UNC13B, USP22, USP9X, VANGL1, VAT1, VCP, VIM, VLDLR, WDHD1, WNK3, WSCD1, WTIP, WWC2,
XPR1, YES1, YIPF5, YME1L1, YWHAG, ZBTB38, ZC3HAV1L, ZDHHC13, ZDHHC16, ZFTA, ZFYVE9, ZMYM4, ZYG11B

Down-regulated or lower (1148):
FYRD1 SLC35H1 MIDN TNFSF12 NEURL4 DENND6B OGT NHERF1 ZFP3 CCDC88C WIPF1 SCNN1D ZNF101 INPPL1 ZBTB48 SAP25 TLR5 VNN2 KDM6B SLC26A6 RGS2 C16orf54 MASP2 PABPN1 DMTF1
TARBP1 ANKZF1 SEZ6L CARD11 TBX21 MKNK1 VAMP2 HEXIM1 TEP1 SFPQ ITGA4 RHOF GNPTG ZNF83 HNRNPH1 TMCO6 TMEM259 CYTIP TSHZ2 THEMIS2 RNASET2 PNN LRRN2 LY86 CSAD
PARP15 ITGB7 COL4A3 CD79B AQP9 CASP1 SIRPB1 SLC37A2 OGFR SLC9A8 APOL1 DNAJC4 UBA7 HLA-B BTAF1 ATG10 RAB11FIP4 SBK1 MYO1G STAT6 IKZF5 TP53I13 DENND1C IFI30 APBB1IP
NEK8 RIPOR2 TFAP2E PHF11 ZNF641 PIK3R5 TTC31 ITGAL TTYH2 NUP210 STAT2 PPIL2 IL18BP ADPGK TBC1D10A FCMR KLRK1 CLEC1B STAT5A PHF12 GALNT12 ZC3H12B KIAA0513 TBPL2 TMEM71
LRFN1 WBP2 DBNL SPG11 MSS51 PTPRU SETD6 SH3BP1 SYTL3 OR56B1 SEC14L3 TMEM131L SASH3 ANKRD23 MPHOSPH8 ERCC5 CEBPD LENG8 ORMDL1 RASSF3 RNASEH2B CD44 ABHD18 STX16 HS3ST3B1
MEFV NRROS COQ8B MS4A14 ADAM8 RASA4 ARHGEF6 NFKBID CASP5 KDM5D JUND DCT TPCN1 NUGGC VWA3A PPM1M ARMH1 CCDC107 FCRLB FBXW4 ADCY7 RASGRP1 AOAH WHAMM TLR10
TAF10 CBFA2T2 TNNT3 AP1G2 ZNF335 SEMA4D FOLR2 PI4KA DNAAF3 TCIRG1 TMC6 WDFY2 GPCPD1 TRAPPC10 CRIP3 RASA4B S100A4 FBRSL1 CCR6 C2CD2L GGA3 IGSF6 RXRB PRKCD FAM111A
ULK3 KLF2 ZFYVE28 FAM221A TESK1 CYBC1 BICRA ZNF671 VPS16 LAG3 XCL2 LRRK2 ARHGAP30 NDUFA2 UNC93B1 GPSM3 SH3BP2 CLEC7A RARA MLKL PPARGC1B CLASRP KCTD13 TYK2 TXNIP
SHFL GGT7 ZNF865 PAG1 CLSTN3 SLC18B1 TRADD VMAC CLSTN1 RAP1GAP2 PABIR3 TNFSF13B PPAN-P2RY11 RIC3 ACAP1 GFI1 CLN3 ENO3 CD86 LOC102724971 RASAL3 ZNF33A LUC7L2 CTLA4 ZNF397
GPR55 TRIM41 BTN3A1 OCEL1 FAM117A ADAMTS10 GRK2 USP25 GABPB2 TTC39C ARAP1 P2RY13 GPRIN3 CXCR3 CD84 BCL2 PRKCQ IL15 LIMD2 CLCN6 HEXD TLDC2 C2orf68 KCNE3 SLC28A3
FCSK CSNK1D HYPK ARSA RAC2 CD7 SLC25A45 IDNK ACBD4 GSDMD NBPF11 PIP4K2C SP2 MYD88 CNNM3 CD1C OSCAR FBRS KMT2B KCNAB3 RHOH ZBP1 HPS1 DNHD1 SP140L
FBXO41 GABBR1 ANKRD13D HLA-DPA1 HHLA2 VPREB3 DVL3 ZNF506 FOLR3 DOK2 ADGRE5 CLEC17A CA5B AGAP2 MIGA2 NCKAP1L AGAP5 EOMES MALT1 DPEP2 IL2RA DNASE1 CAPN10 SIPA1 CHTOP
VAMP1 KDM2A RASGRP2 PRPF38B TNFRSF14 NLRC5 PPTC7 LMTK1 TJAP1 MYO18A PRKRIP1 ADGRE2 MPO SGF29 STK4 APOBEC3F GMIP PSMB10 OTULINL PHKA2 HSPBAP1 DCAF8 ISG20 GRK3 FUS
TMEM86B FAM184B GSE1 RGS14 CD2 TRAT1 STARD3 STRADA CACNA2D2 ENTHD1 C10orf143 ICAM3 SNX10 INAFM1 IKBKB APOBEC3A_B KLHL17 LTB4R INPP5D MTG2 TXK LY6G5B HCST IRAG2 FLT3LG
IL11RA GSDMB APOBEC3H IL27RA TAF4 ZFP36 STIM1 FBXO9 SAMD3 RNASE6 OGG1 CD48 DDX39B RINL WNT7A MZF1 CD79A TIAM1 KCNC3 VIPR1 SGSH VDR CYP2D7 CIITA MS4A7
R3HDM2 KLHDC7B FCER2 C11orf21 CCND3 LRRC61 SLC38A1 LILRB5 OVGP1 GOLGA8B CD1E AKAP8L SEMA4A ACCS RNF31 AMPD3 TTC24 ARHGEF1 TTLL3 NDRG2 APOL6 ERVK3-1 SIRT7 GPS2 PAFAH2
CLYBL ZNF700 OTUD5 VPS52 HSPA6 ALDH3B1 RABGGTA SPI1 APOBR ATP10A SLAMF1 HDAC10 SACK1H NOP53 GBP2 SCAF4 CILP KCNN4 ARRDC2 RPL36A-HNRNPH2 RHOXF1 PPM1K ZFAND2B GGA1 DIAPH1
PRR14 LONP1 ANKMY1 RSKR TMEM268 CRTC1 FKBP15 TTC32 HSD17B4 BEST1 ADAT2 RIPK3 CLCN7 LETMD1 CXCR5 TRPV2 MIF4GD HLA-A NPIPA2 BEX2 CYLD VAMP8 MLLT6 SNX20 CD52
MXRA8 PSME2 HLA-E SF1 NEU3 WDR37 CD33 DEF6 ZNF688 CUL9 IPCEF1 METTL17 CCNL1 DGAT1 SAXO4 USF2 HEMK1 PTPN2 MSL2 BTN2A1 TRIM56 STK26 BTK ARHGAP45 LUC7L3
MAP2K3 BIN2 GLI4 RBP7 C2orf92 DENND2D NIPSNAP3B ATP2A3 FAM78A DUS1L P2RX7 ZNF558 COQ8A STXBP2 ERN1 UPF3A ANO8 MAP4K1 PNKD FPR2 ZGPAT VSIG4 ACSS1 KIZ PLXNC1
TRERF1 JAML FYB1 STIMATE-MUSTN1 UBALD2 DENND4B UBASH3A S100A5 CCDC159 ARL4C ANKRD44 ZNF76 ALG13 SKAP1 HVCN1 SAMHD1 UNK DPEP3 IL17RA LAPTM5 SIK3 CYTH1 WNT1 MDM4 STK10
MPPE1 TRIM22 PMP22 PTCRA TLR1 PBX2 S1PR4 PABIR2 PRMT7 ZNF316 SRSF6 ZRSR2 KAT2B LRRC37B RAB4B TRIM38 DOK3 TMEM138 CDK11A PRDM8 GAK BMAL1 PTPN22 CNOT3 DMAP1
THAP7 ABCA2 GIGYF1 HNRNPD AKT2 ZC3H6 NLRC4 PNKP RBM33 MAST3 RPS6KA1 EME2 L3MBTL1 MICAL1 CXorf65 MYLIP MS4A4E CAMK2G AKAP17A IKZF2 ZAP70 PAXX IRAK4 CEACAM4 DDHD1
TNFRSF13C PSMB9 BMP8A GSTK1 ADAMTSL4 ACSF3 LRCH4 OR52N4 RIN3 SH2D1A GDPD3 ITSN2 MARCHF9 ZNF789 FLT3 C9orf72 IL18 NAGK DEDD2 TRABD UCP2 SLC6A20 COLQ CELA1 PTGIR
LPAR2 CTSH TNFAIP8 PDE4A SLCO3A1 FAM209A SUCNR1 PVRIG CRTC2 ZMYM6 PTPN6 CACNB1 SPNS1 DOK1 CORO1A SLC25A28 MS4A1 CENATAC APBB3 HLA-F SPDYE16 RNF126 CD4 HLA-DRB1 CES4A
RNF125 AMT GHDC NKTR MRNIP TELO2 POU2F2 SYVN1 ZNF692 PER2 SIGIRR MEI1 ZNF44 GCH1 HDAC6 RNF175 NBEAL2 FBXO44 NPRL2 CYB561D2 TOP3B ST3GAL5 CROCC ARSG C12orf42
CCDC57 WDR45 CDK5RAP3 CEPT1 GPR174 CORO7-PAM16 NXF1 RUBCN PIK3IP1 ARRDC1 GMFG PLCB2 CDHR1 TSLIG3C SFMBT2 DNAH1 PPP6R1 BATF OCM CDK5RAP1 RABL2A MS4A6A SLC25A42 IL24 CBFA2T3
COA5 CREBRF SLC7A8 EIF1AY MBOAT1 BTN3A3 SIGLEC6 PARP6 GNG7 EFHC2 GCNT4 ZMIZ2 SPATA13 NOTCH2NLC HLA-DMB GBP4 EML3 LCP2 DGKZ HSD17B7 ASGR2 S100A12 IFI35 DPP7 PHF8
PYGM PIGL TYROBP MAPK8IP3 CATSPER2 CD37 TERF2IP ADAR RHOT2 PYROXD2 ZNF814 DOCK2 TTC16 UTF1 N4BP2L1 KLHDC4 CDC42SE1 OSBPL7 FCER1A ZNF831 BICDL1 POLG2 SETD1A OAS2 CTC1
UTS2 TRAPPC14 CDKN2D PHKG2 TRPV1 DGKD TMEM175 EMB EXOC3 RNF166 BTLA CYBA TYSND1 SECISBP2 BMP8B PHF1 CXXC1 MX2 ZNF706 ZBTB7B PARP10 CD22 PNOC PTPN7 PATL2
CMTM2 MBD6 MYO1F PCF11 TNFRSF18 TAFAZZIN NAIP CD47 SCIMP ATF7IP2 EMP3 TMEM198 DNM2 FITM1 PITPNM1 SLFN12L MAN2A2 EVL SLC22A15 GPAT3 PNISR SIGLEC9 ACTR5 SF3A2 ARAP2
ATP1A3 TRAF3IP3 RENBP RABL2B ENTPD6 LAX1 PTPRCAP IQSEC1 IRF3 MAP2K7 PTK2B SLAMF6 CYTH4 CD53 TSPYL2 CYB561D1 TIPE2 KMO NLRP4 APOL2 CIMAP1B ABHD3 SYK NHLRC3 ZNF385A
IFFO1 GAB3 DTX1 IQGAP2 CASS4 KAT2A STK38 PCED1A ZNF655 GPR68 RNPEPL1 MED15 TNFSF10 SEPTIN1 REC8 ERO1B IL6R LOXL3 KCNMB1 CCR2 SP140 OGA MNDA ARID5A TPH1
OSBPL2 RNF44 GRIN2C GATA1 WAS CLEC2D ZNF783 SUPT7L PPDPF LTB4R2 TAF1C C1orf162 SRSF5 ADGRE3 AGER ZFYVE27 DDX3Y CCDC146 HENMT1 VAV1 FCHSD1 TTC22 AVPR1A TAF15 KAT8
NOD2 MKRN1 TBC1D10C ASAH1 AKNA ARGLU1 SLC25A35 DDX51 LGALS8 GPR35 DCAF5 TAPBPL UNC119 OFD1 TMEM94 ZNF169 WDR81 ESR1 LILRA6 PCDHA6 PABPC1L SFI1 ARL11 IL10RA WDR91
STAC3 CR1 NLRP1 TIRAP RAB43 RCSD1 REEP4 ATF6B PCMTD2 SMAP2 CSTA USP36 LCN10 BCL11A SUGP2 PBX4 FXYD5 ZNF212 PXYLP1 SELPLG EML2 MNT FBXL6 IL12RB1 DHX58
RSRP1 TNFSF8 FMNL1 CLK3 FBP1 SLCO1B1 FAM110A ABTB1 CD226 HNRNPH3 MTHFR RNPC3 NFATC2IP VAMP4 DLEC1 CXCL16 SPPL2B ATP8A1 HOOK2 PAN3 ABHD17A XAF1 CSK CDC25B SGPP2
EHBP1L1 NOXA1 GLRX TSEN54 PNPLA2 VPS11 COL24A1 YPEL3 ATG4D P2RX5 STAT4 PPP1R9B CIDEB SORL1 SYTL1 SIGLEC5 SCML4 JMJD7-PLA2G4B ENGASE TSPAN2 BRD2 MOB3A FTH1 MSL3 ZC3H12A
CAPN3 RCOR3 TBXAS1 SLC15A2 ADA2 GCNA FGD3 HACD4 EZH1 HLA-DOA ACTMAP PSTPIP1 TSPAN32 CNTRL CCDC88B RBM6 APOL3 CHKB POU6F1 FGD2 TUBGCP6 CARNS1 PTPN18 TFR2 MAP3K14
TREML2 SRRM2 IRF9 C21orf91 N4BP2L2 SLC49A3 GOLGA8R INPP4A CADPS GLCCI1 NIBAN3 IL16 IKZF3 TAFA1 TRIM14 PARVG PKN1 ZNF736 SAFB2 CXorf38 NLRC3 KRI1 C6orf136 ARRB2 DND1
MPP7 KIF21B CNPPD1 CCDC22 SEC31B IRAG1 PCSK7 STIM2 RNF167 PCGF3 SDR39U1 TENM1 PLAAT4 RAD9A CCR1 ATP13A1 RAB24 STK17B SLC12A9 CD96 CAMTA2 NSUN6 ASCL2 ZMAT1 IL2RG
LLGL2 PIKFYVE ASPSCR1 ZNF276 TMEM116 SLC46A3 CAMK1D NPIPB2 ZC3H11A APOBEC3G WNT6 PLA2G4B SH2D2A SEC61A2 ZACN IFNAR2 ABAT CYFIP2 FAAP20 RASSF1 TRIM73 MAP3K2 FERMT3 ARID3B PRKCB
JAK3 IRF1 HLA-C AGAP6 SUSD3 CDK11B GPRASP1 RBBP6 MPV17 GIPR PLA2G7 SPG7 PSMB8 SLC5A2 ELMOD3 NCR3 ARHGAP33 ICOS S100Z SETDB2 ATXN2L CLDN15 ACSL5 CASZ1 LRRC39
SIDT1 CENPT LPXN NT5C INTS6L SCGB3A2 ZBTB25 FUT7 NSUN5 ARHGAP9 TRIM52 ITK UNC13D PIK3R6 GPR132 MADD FMO5 NPIPB7 GCA TEPSIN GRIPAP1 PLEKHA2 FCHO1 LHPP F5
FNBP1 TRMT2A XAB2 USP15 NDOR1 PRR33 AURKAIP1 IGFLR1 TLR2 NR4A1 VILL NCF2 PIP4P1 CNPY3 KIR2DL3 NPL ARHGAP27 DTX2 MYO15B GLT1D1 DCAF15 DNAI2 HERC6 CBX7 TNK2
PHYKPL ARHGAP25 PGAP3 ARHGAP4 MRPS25 DOCK11 LINGO3 PTPRC RAB37 ATG16L2 SLC7A6OS SELL GUSB RBM25 IRF5 LFNG C5orf58 NEURL1 FHIP1B PARP8 GBP5 GPA33 PTGER2
